Organism: Homo sapiens
Source: Harmonizome dataset Tahoe Therapeutics Tahoe 100M Perturbation Atlas
Set type: drug perturbation
Association: gene-drug perturbation associations by differential expression of gene following drug perturbation
Measurement: gene expression by RNA-seq

Increased expression (100):
SAMD4A, RPS12, ARIH1, MT2A, HSPD1, KYNU, PLOD2, EGR1, PLCB1, USP34, MGAT5, MYO1E, TTC3, HNRNPU, LAMC2, FTH1, TPT1, ELL2, NAP1L1, NKD1, RPL37A, TCF12, PABPC1, IGF2, TAX1BP1,
ROBO2, HSP90AB1, SRRM2, OASL, DNAJC5, GMDS, LRBA, DTNA, HNRNPC, EIF5B, BACE2, RPLP1, AP3B1, OFD1, HSP90AA1, TPR, DCBLD2, BIRC3, CMIP, KMT2C, P4HA1, DDX60, SPTBN1, PDE4D, ANKRD12,
DYNC1H1, RABGEF1, RGS6, PPP1R15A, ASAP2, BCAS3, STC1, RPS17, ZNF207, RPS24, CDH13, SFPQ, EXOC6B, PTPRM, AATF, PLAUR, AKAP12, PMEPA1, GLCCI1, WNK1, EIF4G2, RPL5, ISG15, JAK2, TPI1,
NUCKS1, BZW1, SRRM1, EGLN3, IGF1R, RBM15, PSD3, CXCL8, HIVEP3, RPLP2, BRD2, ELOF1, MYO5B, VMP1, FHIP1A, RPL28, PKM, CDK6, PTPRG, TNPO1, RPS27A, ENO1, PDIA3, HIVEP2, PPP1R12A

Decreased expression (100):
- SMYD3 (SET and MYND domain containing 3)
- DSCAM (DS cell adhesion molecule)
- GRB10 (growth factor receptor bound protein 10)
- CTNND1 (catenin delta 1)
- GAPDH (glyceraldehyde-3-phosphate dehydrogenase)
- SVIL (supervillin)
- KANSL1 (KAT8 regulatory NSL complex subunit 1)
- OSMR (oncostatin M receptor)
- HSPA5 (heat shock protein family A (Hsp70) member 5)
- MMAB (metabolism of cobalamin associated B)
- WSB1 (WD repeat and SOCS box containing 1)
- BPTF (bromodomain PHD finger transcription factor)
- FOXP1 (forkhead box P1)
- FN1 (fibronectin 1)
- SMURF1 (SMAD specific E3 ubiquitin protein ligase 1)
- TRIP12 (thyroid hormone receptor interactor 12)
- CCNI (cyclin I)
- ZNFX1 (zinc finger NFX1-type containing 1)
- HUWE1 (HECT, UBA and WWE domain containing E3 ubiquitin protein ligase 1)
- TSC22D2 (TSC22 domain family member 2)
- EGFR (epidermal growth factor receptor)
- ZNF638 (zinc finger protein 638)
- LAMB3 (laminin subunit beta 3)
- ESYT2 (extended synaptotagmin 2)
- ZFAND6 (zinc finger AN1-type containing 6)
- SPAG9 (sperm associated antigen 9)
- FCHSD2 (FCH and double SH3 domains 2)
- ARHGAP21 (Rho GTPase activating protein 21)
- OGA (O-GlcNAcase)
- PPFIBP1 (PPFIB scaffold protein 1)
- S100A10 (S100 calcium binding protein A10)
- GPRC5A (G protein-coupled receptor class C group 5 member A)
- IFIH1 (interferon induced with helicase C domain 1)
- NUMB (NUMB endocytic adaptor protein)
- TM4SF1 (transmembrane 4 L six family member 1)
- CUX1 (cut like homeobox 1)
- ANXA2 (annexin A2)
- WAC (WW domain containing adaptor with coiled-coil)
- DENND1A (DENN domain containing 1A)
- ATRN (attractin)
- BTBD9 (BTB domain containing 9)
- CTNNB1 (catenin beta 1)
- HOOK3 (hook microtubule tethering protein 3)
- LDHA (lactate dehydrogenase A)
- SLC7A2 (solute carrier family 7 member 2)
- UBC (ubiquitin C)
- XRN1 (5'-3' exoribonuclease 1)
- TNRC6B (trinucleotide repeat containing adaptor 6B)
- SOX4 (SRY-box transcription factor 4)
- CTNNA1 (catenin alpha 1)
- ACSL3 (acyl-CoA synthetase long chain family member 3)
- ZEB1 (zinc finger E-box binding homeobox 1)
- FAT1 (FAT atypical cadherin 1)
- POTEF (POTE ankyrin domain family member F)
- SNX9 (sorting nexin 9)
- CD46 (CD46 molecule)
- WARS1 (tryptophanyl-tRNA synthetase 1)
- DOCK5 (dedicator of cytokinesis 5)
- SLC7A11 (solute carrier family 7 member 11)
- PKP4 (plakophilin 4)
- DDX17 (DEAD-box helicase 17)
- VCAN (versican)
- MDM2 (MDM2 proto-oncogene)
- NALF1 (NALCN channel auxiliary factor 1)
- OXSR1 (oxidative stress responsive kinase 1)
- SLC2A13 (solute carrier family 2 member 13)
- ARF1 (ARF GTPase 1)
- TMCC3 (transmembrane and coiled-coil domain family 3)
- SGIP1 (SH3GL interacting endocytic adaptor 1)
- PHLDA1 (pleckstrin homology like domain family A member 1)
- MINDY2 (MINDY lysine 48 deubiquitinase 2)
- PRELID2 (PRELI domain containing 2)
- SYNE2 (spectrin repeat containing nuclear envelope protein 2)
- NEBL (nebulette)
- B4GALT5 (beta-1,4-galactosyltransferase 5)
- NCOR1 (nuclear receptor corepressor 1)
- CCL5 (C-C motif chemokine ligand 5)
- RTN4 (reticulon 4)
- KDM3A (lysine demethylase 3A)
- NPEPPS (aminopeptidase puromycin sensitive)
- MSI2 (musashi RNA binding protein 2)
- HLA-B (major histocompatibility complex, class I, B)
- FNDC3A (fibronectin type III domain containing 3A)
- ATOSA (atos homolog A)
- TXNIP (thioredoxin interacting protein)
- RORA (RAR related orphan receptor A)
- BTG1 (BTG anti-proliferation factor 1)
- SH3KBP1 (SH3 domain containing kinase binding protein 1)
- DIAPH1 (diaphanous related formin 1)
- ZMYM2 (zinc finger MYM-type containing 2)
- RIGI (RNA sensor RIG-I)
- CPEB4 (cytoplasmic polyadenylation element binding protein 4)
- PRRC2B (proline rich coiled-coil 2B)
- UBA6 (ubiquitin like modifier activating enzyme 6)
- OSBPL8 (oxysterol binding protein like 8)
- STK17A (serine/threonine kinase 17a)
- PICALM (phosphatidylinositol binding clathrin assembly protein)
- EIF1 (eukaryotic translation initiation factor 1)
- ZNF292 (zinc finger protein 292)
- LPP (LIM domain containing preferred translocation partner in lipoma)

Set: Everolimus_NCI-H2122
Everolimus perturbation in NCI-H2122 cell line (Tahoe Therapeutics)
